Gene set: Migrating Interneuron Ccp1 Cko GSE104090 1
Species: Mus musculus
Database: Enrichr library RNAseq Automatic GEO Signatures Mouse
Study: GSE104090
Set type: genes differentially expressed between conditions of a GEO RNA-seq study

Up-regulated or higher (249):
2310022B05Rik, 3110053B16Rik, AC149090.1, Actl6b, Ahcyl, Ajap1, Ano10, Aph1c, Arap1, Arfgef2, Por, Arhgap36, Asic4, Atic, Atp6v0c-ps2, Atrip, Auh, B4galt3, Bbs7, BC035947, Bcar3, Calcr, Cat, Ccdc160, Ccdc169,
Ccl27a, Cd59a, Cdca3, Celf3, Cemip2, Chac2, Chchd2, Cibar2, Cldn34c1, Cltb, Cmbl, Cmtm4, Cop1, Cpne8, Cpsf3, Crabp2, Ctdsp2-ps, Ctsf, Dbnl, Dcun1d4, Ddi2, Ddt, Ddx47, Decr2, Dmac2,
Dpp3, Drd1, Duxbl1, Dynlt1a, Dynlt1f, E2f6, Edil3, Efna3, Eif1ad, Enox2, Fam177a, Fbxo21, Flywch1, Ggh, Gm10039, Gm10123, Gm10263, Gm10762, Gm12751, Gm14117, Gm14822, Gm15501, Gm16199, Gm18733, Gm19187,
Gm20422, Gm20472, Gm20474, GM29106, Gm3375, Gm3752, Gm43517, Gm5564, Gm5641, Gm6644, Gm6685, Gm7334, Gm7658, Gm8113, Gm9260, Gm9285, Gpcpd1, Grk3, H2-D1, H2-K1, H2ac19, H2ac6, H2bc21, H2bc3, H2bc4,
H3c14, H4c14, H4c2, H4c3, Hdac6, Hmga1, Hmgb1, Hmgb1-ps3, Hpcal1, Hrh3, Hyal2, Iah1, Ift70b, Igbp1b, Il11ra1, Irak1bp1, Isca1, Itga6, Itpk1, Kansl2, Klhdc4, Lama1, Laptm4b, Lca5, Ldha,
Lgals1, Lgr4, Lhx8, Lix1, Lrrc20, Lysmd1, Mbip, Megf6, Mest, Mlh1, Mmut, Mro, Mrpl9, Mrps17, mt-Nd3, Mt1, Mthfsl, Ndufs2, Nefh, Nfil3, Ngfr, Nrde2, Nsun4, Nubp2, Nxpe4,
Osbpl10, Osbpl3, Pcdhga11, Pcdhgb6, Pcna-ps2, Pcnx4, Pctp, Pcyox1, Pde1c, Pdk1, Pfkl, Phgdh, Pisd, Pisd-ps1, Pitrm1, Pkm, Pld1, Plod2, Polr2l, Pop4, Ppfibp1, Ppih, Ppp1r17, Ppt2, Psmc3,
Ptk7, Rasl11a, Rnf207, Rnps1-ps, Rpl3, Rpl34, Rplp0, Rps12-ps9, Rps18-ps5, Rps18-ps6, Rps2-ps10, Rps26, Rps4l, Rps8-ps5, Ryr3, S100a10, Sart1, Scd1, Scg5, Shh, Shisa2, Shisa9, Shroom1, Sik1, Slc16a3,
Slc30a3, Slc5a7, Smoc1, Snapc1, Snx5, Sorcs3, Spata31f1a, Spring1, Srp54a, Srp54b, Srp9, Stag3, Syk, Syndig1, Sys1, Tap1, Tent5a, Tfrc, Tmc7, Tmed4, Tmem108, Tmem254, Tmem9, Tmsb15b1, Tmsb15b2,
Trappc2l, Trappc6a, U2af1, Ubb, Vcp, Vegfa, Vmn2r88, Vopp1, Vps26c, Vps52, Vxn, Wdr17, Wdr37, Wdr41, Wdr46, Wdr75, Xlr3b, Xpc, Zfp160, Zfp213, Zfp811, Zfp955a, Zfp97, Zscan21

Down-regulated or lower (250):
1700025G04Rik, 1700109H08Rik, 2610042L04Rik, 4930590J08Rik, 4931414P19Rik, 5830417I10Rik, 9130008F23Rik, Ablim1, Ablim3, Acaa1a, Ackr5, Agrp, Agtpbp1, Ahcy, AK157302, Akap7, Akr1b8, Aldh2, Apeh, Apobec3, Aqr, Arsb, Atp6v0c, Bglap, Cage1,
Caln1, Camk2b, Camkk2, Cap2, Capn15, Cbr1, Cbs, Ccl19-ps4, Ccl27al, Cdk6, Cep250, Chd5, Clec16a, Cpne4, CR974586.6, Csf1r, Csnk1g3, CT868723.1, Cyp26b1, Cyp4f13, Diras2, Dleu7, Dlgap1, Dnase1l2, Dock1,
Dock9, Dynlt1b, Dynlt1c, Eci3, Ednrb, Elmo2, Elmod1, Elovl2, Epb41l2, Ephb1, Erdr1x, Eri2, Ermn, Exoc2, Fggy, Flnb, Fmo1, Frrs1l, Gabbr2, Galnt16, Gcn1, Galt, Gid4, Gigyf1, Glcci1,
Gm10136, Gm10232, Gm10340, Gm10406, Gm10409, GM10478, Gm10600, Gm11733, Gm12138, Gm13123, Gm13301, Gm13302, Gm13736, Gm20878, Gm21560, Gm2163, Gm29216, Gm2974, Gm3002, Gm3005, Gm3020, Gm3164, Gm3194, Gm3248, Gm3373,
Gm3383, Gm3411, Gm3453, Gm3555, Gm3558, Gm3667, Gm44958, Gm5796, Gm5859, Gm6206, Gm6736, Gm7901, Gm8108, Gm8730, Gm8797, Gm9625, Gm9726, GM9747, GM9864, Gm9936, Golm1, Gramd2a, Gsap, Gstm6, H2ac14-ps,
H2bc13, Hsf2bp, Hsp90b1, Hspa1l, Il11ra3, Inha, Iqsec2, Jph4, Kcns2, Kdr, Kifc1, Klhdc1, Knop1, Lamtor3l, Lmod1, Man1a, Map3k20, Mars1, Mctp1, Mcu, Metap1d, Mid1, Miip, Mlec, Mmp24,
Mospd3, Mpped1, mt-Nd4l, Mzt1, N4bp2, Nat8f2, Nat8f4, Noct, Npas1, Nsun3, Oprm1, Pcdhgb7, Pcna, Pde4dip, Pdia6, Pdp2, Pdzrn3, Pgbd1, Pigt, Pml, Polh, Ppp1r16b, Prag1, Prkca, Rab11fip3,
Rab15, Rab3c, Rab6b, Rassf2, Rbm24, Rgl2, Rnf10, Rnf144a, Rnf152, Ror2, RP23-145I16.3, RP23-74O12.6, RP23-74O12.8, RP24-78F23.1, Rph3a, Rps18, Rps2, Rps26-ps1, Rreb1, Rrp1b, Sack1c, Scarb1, Sertad4, Setd7, Sgip1,
Sigmar1, Simc1, Slc15a2, Slc38a6, Slc44a1, Slc4a4, Smcr8, Spef1, Stau2, Sybu, Tarbp1, Tbc1d24, Tbc1d31, Tcp11l1, Tex261, Tfb2m, Tgif2-ps2, Tmem178b, Tmem181a, Tmem181b-ps, Tmem181c-ps, Tmem265, Tmem8b, Tmod4, Tsc22d4,
Tyms, Ubb-ps, Vars1, Vcp-rs, Wdr31, Zfp1006, Zfp1008, Zfp125, Zfp341, Zfp369, Zfp429, Zfp458, Zfp595, Zfp710, Zfp747l1, Zfp759, Zfp870, Zfp948, Zfp949, Zfp951, Zfp953, Zfp955b, Zfp960, Zfp994, Zfp998
